Sendai virus infection C1319860 mouse GSE2935 sample 336
Mus musculus, Enrichr library Disease Perturbations from GEO

Study: GSE2935
Set type: genes differentially expressed in disease samples or models against controls
Resource: http://www.ncbi.nlm.nih.gov/geo/

Up-regulated or higher (272):
Cd302, Cox6a2, Evi5, Samhd1, Rsad2, Slc7a2, Inhba, Dnaaf10, Klf3, Casp4, St3gal1, Sgk1, Lgals3bp, Ifi204, Kctd12, Bhlhe40, Acp5, Stab1, Smpdl3a, Mx1, Rnaset2a, Slc7a7, Papss2, Cfap68, Fpr2,
Spata13, Spta1, Rhoq, Man1a, Ifi203, Tgtp1, Il13ra1, C4a, Tspo, Gpd2, H2-L, Nampt, Mapkapk2, Trib3, Mycbp2, Ifit2, Ptgir, Sod2, Tnfrsf1a, Pnp, H2-M2, Ghrl, Eci2, Gpr137b, Ptgr1,
Traf3, Itgb2, Icam1, Rgcc, Myadm, Ifitm3, Fkbp1b, Sptbn1, Tap1, Fam162a, Acot13, Tnfaip2, Rela, Plxnd1, Stat1, Chchd10, Il1a, Nr1h3, Ly75, Cpt1a, Ctnnbip1, Kcna3, Slc35b1, Nfkb1, Gbp7,
Acp2, Tent5c, Cd24a, Gch1, Pla2g7, Srst, Trim25, Aldoart2, Eno1b, Vamp8, Prdx1, Acsl1, Usp18, Nupr1, Ms4a6c, Tsku, Cox6a1, Nfkbia, Cyb5a, Slfn2, Ccl3, Rhob, Cmpk2, Pcdha11, Myh14,
Znfx1, Pag1, Clec4e, Dmwd, Gpr137b-ps, Dnajb11, Cybb, Tmem43, Ptges, Olr1, Fpr1, Ostf1, Ifrd1, Abcb1b, C78513, Itgal, Snx10, Tiparp, Btg1, A530040E14Rik, Ash1l, Gclm, Cx3cl1, Prdx5, Septin10,
Cebpb, Ifih1, S100a8, Tank, Birc3, Gngt2, Rasa4, Ifit1, Pfkp, Acod1, Cds2, Gbp3, Slc66a3, Mtrf1l, Pla2g4a, Hopx, Irgm2, Cxcl2, Nfkbiz, Nfe2, App, Dock5, Ampd3, Ifit3, Pdk1,
Ptpro, Mcoln2, Arhgdib, Slc7a11, Colgalt1, Ldha, Klf7, Saa3, Ctrb1, Abracl, Lyz2, Ezr, Igtp, H2-T22, Klf2, Slfn4, Ier2, C3, Lpcat3, Bcl3, Eif4ebp1, Slc20a1, H2-K1, H2-Ab1, F10,
Traf1, Pxn, Pgk1, Psmd9, Procr, Mthfr, H2-Aa, N4bp1, Ets2, Gbe1, Irf1, Ccl5, Mmp14, Hp, Kmt5a, Marco, P4ha1, Pdia3, Lmo4, Rhoa, Psmb9, Peli1, H2-D1, Ddit3, Ggh,
Klf4, Polr2c, Nab1, Hck, Isg15, Mx2, C9orf72, Crlf3, Ugcg, Uqcrq, Ppib, Slc35e4, Isg20, Bst1, Tnfrsf1b, Ifi47, Gzma, Slc10a6, Calm1, H2-K2, Cxcl10, Ifi35, Shisa5, Srgn, Irf7,
Ly6e, Ino80c, Herpud1, Sfn, B2m, Anxa2, Abca1, Lcp2, Ctsc, Clcn5, Gmfg, Hif1a, Ncf4, Acaa1a, Mfhas1, Aldoa, Tpst1, Hspa5, Cav1, Gdpd3, AW112010, C1ra, Phtf2, Hspa1a, Ifi211,
Aoah, Fbxl3, Irgm1, Plaur, Fxyd2, Dnajc10, Cast, Rps6ka4, H2-Q7, Zc3h12c, Gbp2, Cd74, Ceacam1, Tnf, Slpi, Cd47, Nfic, Ccrl2, Cd40, Ca6, Pigk, Emp3

Down-regulated or lower (328):
Cd28, Thbs1, Kitl, Emp1, Timp3, Tpm1, Map1lc3b, Txndc16, Stk11ip, Eps8, Gdi1, Tmem165, Actg1, Pcyt2, Cadm1, Gm10845, Tmem71, Kdelr3, Tceal9, Npm1, Prkacb, Rab34, Csf1, Paip2, Ifi30,
Cavin3, Hnrnph1, Cdkn1c, Rabggta, Mindy1, Rab24, Tbl1xr1, Gm2a, Mmp13, Ifi27, Hmgcs1, Eif3d, Ola1, Dpagt1, Capn5, Itga6, Adss1, H6pd, Xdh, Tmem205, Mrpl24, Ttc3, Mpv17, Ptger4, Csrp1,
Plbd1, Fam50a, C1qc, Syngr1, Gtpbp4, Vopp1, Phldb2, Mast3, Fbxo8, Tmem68, Kctd10, Hnrnpr, Gstm1, Cebpz, Jkamp, Col4a1, Tcn2, BC031181, Cebpd, Zwint, Sdhc, Entpd1, Zmym4, Dync1i2, Coro1b,
5031439G07Rik, Rpl28, Azin1, Dhrs1, Evl, Dpm3, Atp13a1, Fh1, Comt, Hbegf, Myo1e, Dnaja1, Mmp12, Fam171a1, Tmed3, Cpe, Nap1l1, Spsb2, Eid1, Gk, Rac2, Cbx6, Dnase1l1, Dhrs3, Gabarapl1,
Thumpd1, ADSS, Gtf2b, Bgn, Kif2a, Cd9, Nrp1, C1qa, Zfp692, Eef2, Ago2, Zfp36l1, Hfe, Skap2, Alas1, Triap1, Cln6, Trnt1, AU040320, Utp3, Abcd3, Atp6v0b, Ints14, Med12, Lgmn,
Jund, Csnk1g2, Adi1, Map1s, Pdrg1, Utp4, Dcun1d5, Pkp4, Ivns1abp, Il7r, Nkiras2, H1f2, Nicn1, Il1rn, Prdx4, Isca1, Crnkl1, Mrc1, Dcaf1, Hhex, Msmo1, Col1a2, Slc39a8, Sesn1, Lipa,
Cd93, Rabggtb, Guk1, Cnn2, Ly86, Dab2, Osbpl5, Hmgn1, Foxo3, Cct5, Folr2, Rpl3, Atp6v1h, Lgals1, Rars2, Fabp5, Matk, Ywhah, Gusb, Ndufa5, Hint1, Rgs10, Itm2c, Alcam, Vkorc1,
Ctsd, AU020206, Csnk1e, C1qb, Emc6, Ptgis, Nf2, Cnn3, Abcb4, Pld3, Ctsb, Cherp, Cog6, H2bc4, Sptssa, Leprot, Btg2, Ccl2, Slc50a1, Pitpnc1, Zdhhc14, Slc66a2, Sec23ip, Napsa, Dhx36,
Snrpd2, Golph3l, Tesk1, Fads1, Rpl37a, Pnpla2, Itgax, Rps6ka2, Nsa2, Rpa1, Plpbp, Rbmxl1, Por, Sft2d1, Kif3c, Egr2, Rcan1, Mfge8, Qdpr, Ndufb8, Antxr2, Ccng1, Psmd6, Prnp, Blnk,
Ctsl, Sprr1b, Hexa, Hyal1, Adh5, Prkar1a, Lpl, Nme3, Rpl36, Fbln2, Etf1, Ptpre, Ctnnb1, Atp6v1c1, Sdcbp, Zfp148, Tspan13, Hsph1, Etnk1, Pea15a, Rpl13, Nek6, Map2k5, Apoe, Anxa3,
2610201A13Rik, Daglb, Ugdh, Col5a2, Gja1, AI503316, Ogt, Plau, Rtf2, Cd5l, Rgs16, Spsb1, Plk3, Cst3, Tmem176b, Rdh11, Dap, Dcn, B4galt6, Phb2, Rrp1, Adsl, Anxa1, R3hdm1, Cdk8,
C3ar1, Bcl6, Tbxas1, Fkbp9, Cd63, Adam8, Trim28, Glb1, Atf3, Dynlt1a, Gpr65, St8sia4, Fuca1, Xrcc6, Mcm3, Etv1, Rplp1, Akap8l, Gadd45b, Pira13, Hgsnat, Spp1, Tec, Tnfaip8, Cdk18,
Rin2, Marcks, Tspan4, Pdxk, Postn, Nav2, Rpl6, Rab11fip5, Ndufs3, Fadd, Rgs2, Acta2, Ptk2b, Haus3, Glod4, Gsn, Pum2, Angptl2, Gyg1, Cdt1, Gps1, Tsc22d1, Atg13, Cd52, Stam,
Ccr5, Cyp1b1, Clk1
